Gene list: Pemoline
Species: Homo sapiens
Database: Enrichr library LINCS L1000 Chem Pert Consensus Sigs
Set type: genes differentially expressed after treatment with a drug or compound
Resource: https://maayanlab.cloud/sigcom-lincs/#/Download

Up-regulated or higher (247):
ABCD3, ABHD10, ACAA2, ACTA1, ACTC1, ADO, ADRB2, AHR, AK5, AKAP7, ALB, AMIGO2, AMPD1, ANXA1, ARMCX5, ARMCX6, ATP1A2, ATP5MG, ATP6V0D1, BCHE, BIRC2, CA2, CASP10, CAST, CC2D2B,
CCNB1, CCNE2, CD200, CDC20, CEACAM7, CHEK1, CHMP4A, CHRNA1, CITED1, CKLF, CKM, CLTB, CNIH1, COA3, COPS5, CYP2E1, CYP2J2, CYTL1, DBI, DDX21, DHRS2, DKK1, DLAT, DTX4, EAPP,
EGR2, ENC1, EPB41L4B, EXO1, EXOSC4, F2RL1, FABP7, FBXL12, FDX1, FEZ1, FGF13, FHOD1, FOXD1, FSD1, FXYD5, FZD7, GABRP, GAD1, GALC, GAS1, GGT1, GLRX2, GMFB, GOLM1, GTF2A2,
GUCA2A, HEY1, HMBS, HMG20B, HOMER1, HOPX, HOXB2, HOXB7, HPGD, HSD17B2, HSPA8, ID1, ID2, ID3, ID4, IER5, ITM2C, ITPRID2, JAM3, JMJD6, JPT1, KLF10, KLHL41, KLK10, KLK11,
KLK5, KLK6, KLK7, KRT23, KRT81, LAMP5, LAT2, LBP, LDHB, LDOC1, LGALS1, LGALS3, LGALS3BP, LMO2, LRRC17, LY6E, MAD2L1, MAGEB2, MALL, MAN2A1, MB, MCM6, ME2, MED17, METAP1,
METTL9, MFAP3L, MGAT2, MINPP1, MN1, MRPS16, MSANTD2, MTERF3, MYBL1, MYBPC1, MYH2, MYL1, MYL2, MYOF, MYRF, NCAM1, NCAN, NCAPD3, NDRG2, NLRP2, NOTCH2, NPTX2, NPY1R, NRGN, NUP155,
NXT2, OLFML3, OLIG2, PADI2, PARP2, PCCB, PDLIM3, PEX11A, PEX2, PFN2, PJA1, PLK2, PLP1, PMP2, POLR2I, PON2, PPID, PPIH, PPP1R3C, PROM1, PSMB10, PTDSS1, PTPN3, PTS, PTTG1,
PUF60, QPCT, RAP1A, RAP2B, RGS2, RHBDF1, RHOBTB3, RNF138, RPRD1A, RRP12, RRS1, S100A6, SACS, SALL1, SAR1B, SATB2, SCG2, SCGB1D2, SCGB2A1, SDHD, SELENOW, SERPINB2, SGK1, SH3GL3, SIRT3,
SKP2, SLC24A3, SLC25A14, SLC25A24, SLC30A1, SLC9A6, SLN, SOS2, SOX10, SOX11, SPINK2, SPRY1, SST, SSX2IP, ST14, STUB1, SUPV3L1, SUV39H1, SYNM, TCTA, THAP11, THG1L, THOC1, TIMM8B, TM4SF1,
TM9SF3, TMEM158, TMEM70, TMPO, TMSB15A, TNNC2, TNNI1, TNNI2, TNNT1, TRAPPC4, TSC22D1, TTN, TYROBP, UGT2B15, UGT2B17, UQCRH, VDAC3, VTI1B, ZG16, ZNF185, ZNF217, ZNF410

Down-regulated or lower (247):
ABCC3 ABCG1 ACBD3 ACKR1 ACKR3 ADGRF5 ADIRF AEBP1 AGTR1 AHNAK2 AKR1C1 AKR1C2 ALDH3A1 AQP9 ARID5B BAG1 BCAM BCAT1 BCL6 BPHL BTG1 BTG2 C1RL C1S C2
C3AR1 CA12 CACNA2D2 CBLB CCDC86 CCL13 CCL18 CCL19 CCN2 CD163 CD27 CD59 CD72 CDIPT CDK14 CDKN1B CEMIP CES2 CFB CFD CHAC1 CHL1 CLEC2B CLEC3B CLGN
CLIC2 CLIC4 CLU COMP COXFA4L2 CXCL1 CXCL13 CXCL6 CXCL9 CYB5R3 CYFIP2 CYP1B1 CYP4F3 CYTIP DACH1 DDIT3 DDIT4 DMBT1 DNAJC1 DRAM1 DST DUSP1 EIF2AK3 ENO2 ENPP2
EPHX1 EPS8 EREG F13A1 F5 FABP4 FADS2 FASN FBN1 FBN2 FBXO11 FGFR1 FKBP11 FLOT1 FRY FTO FYB1 GANAB GAS6 GBP2 GCNT1 GK GLUL GREM1 HDAC6
HLA-DQA1 HMOX1 HP HPCAL1 HSPA2 IDO1 IFI27 IFITM1 IFRD2 IGFBP2 IKZF1 IL33 IL6 IL7R INSR ISCU ITPR2 ITPR3 KCNJ15 KIT KLF2 KLF5 KLF9 LAMA3 LAMP3
LCK LHFPL6 LIMA1 LOX LPP LTB LTF LYST MAF MAFB MAN2B1 MBNL2 MCF2L MCOLN1 MECOM MED1 MFAP5 MKNK2 MMP1 MMP10 MMP12 MMP3 MMUT MTUS1 MUC4
MVP NAV2 NEBL NINJ1 NPDC1 NPL NUCKS1 NUPR1 OS9 PAK1 PAN2 PAX5 PIK3CA PIK3IP1 PKM PLOD2 PLSCR4 POU2AF1 PRDX2 PTGES PTPRK PTX3 RAB14 RARRES1 RARRES2
RASGRP1 RBM8A RBP4 RBPMS RFNG RGCC RGS5 RHOB RNF167 RSRC2 RUNX1T1 S100A2 SAT1 SCAND1 SCNN1A SEC62 SELENOP SELL SEMA3F SERPINF1 SERPING1 SFTPD SLC1A4 SLC39A14 SLC39A8
SLC6A8 SLC7A11 SLC7A8 SOD2 SPARC SREBF1 STAT1 STC1 STOM SYBU TBC1D16 TBC1D4 TBX3 TCF7 TCIM TCL1A TFPI TGM2 THBD TIMP3 TKT TLR4 TM7SF3 TMEM87A TMT1A
TOX3 TPCN1 TPP1 TREM1 TRIB2 TSC22D3 TSPAN1 TSPYL5 TUBB2A TUBB2B UBXN7 UCP2 UFM1 UGDH VWF WFDC2 YIF1A YPEL5 ZBTB16 ZMYND8 ZNF586 ZNF91
